# CPC009 HA1E 6H-BRD-K14788918-10.0

Organism: Homo sapiens
Source: Enrichr library LINCS L1000 Chem Pert
Set type: genes differentially expressed after treatment with a drug or compound
Resource: https://clue.io/

Up-regulated or higher (74):
DCK, STIMATE, TPI1, EIF4B, FBXO9, SGF29, NKAPD1, GTF2H3, AASS, RFX5, CDV3, FLJ42627, CREBL2, PCLAF, AAK1, GADD45B, JPT2, ATG9A, CREB1, ESR1, CCDC7, APC2, ADH5, DNTTIP2, DPY19L2P2,
ARHGEF3, ARHGAP22, ARHGAP19, MCM3, CDKN2D, TANK, COLGALT2, GRN, GHR, CREB3L1, CBX8, KIR2DS5, CRY2, APOA1, TCP11L1, MPC2, DCTN5, CPNE6, ARTN, LDAH, ADCY2, CD209, RHOV, PLPP1, GLRX,
CDT1, ARPC2, GAR1, PKP3, SIRT3, PAX4, C6orf62, BZW1, CEP76, FAIM, BICC1, ABCA4, ALMS1, ABI2, BIRC2, ARID1A, TACC2, KCNJ12, ZC3H7B, COL4A1, ERG, UTP25, TLCD3A, ALDH3B1

Down-regulated or lower (62):
- ARHGAP25 (Rho GTPase activating protein 25)
- WSB2 (WD repeat and SOCS box containing 2)
- KCNK7 (potassium two pore domain channel subfamily K member 7)
- RECK (reversion inducing cysteine rich protein with kazal motifs)
- ACO2 (aconitase 2)
- ANAPC5 (anaphase promoting complex subunit 5)
- DLEC1 (DLEC1 cilia and flagella associated protein)
- COPS8 (COP9 signalosome subunit 8)
- ABCC8 (ATP binding cassette subfamily C member 8)
- DTNA (dystrobrevin alpha)
- TBC1D16 (TBC1 domain family member 16)
- AGXT (alanine--glyoxylate aminotransferase)
- MAPKAPK2 (MAPK activated protein kinase 2)
- TAPBPL (TAP binding protein like)
- EI24 (EI24 autophagy associated transmembrane protein)
- RPA1 (replication protein A1)
- HSPA13 (heat shock protein family A (Hsp70) member 13)
- REEP4 (receptor accessory protein 4)
- ZXDC (ZXD family zinc finger C)
- ANXA2P2 (annexin A2 pseudogene 2)
- CLN3 (CLN3 lysosomal/endosomal transmembrane protein, battenin)
- SOX11 (SRY-box transcription factor 11)
- DPF2 (double PHD fingers 2)
- OXA1L (OXA1L mitochondrial inner membrane insertase)
- RREB1 (ras responsive element binding protein 1)
- HAVCR1 (hepatitis A virus cellular receptor 1)
- CLEC1B (C-type lectin domain family 1 member B)
- BCR (BCR activator of RhoGEF and GTPase)
- LINC00339 (long independently transcribed non-coding RNA 339)
- CAPRIN1 (cell cycle associated protein 1)
- PDE4DIP (phosphodiesterase 4D interacting protein)
- WNT7A (Wnt family member 7A)
- FAM234B (family with sequence similarity 234 member B)
- ANXA2P1 (annexin A2 pseudogene 1)
- ZNF783 (zinc finger protein 783)
- NQO2 (N-ribosyldihydronicotinamide:quinone dehydrogenase 2)
- MPP3 (MAGUK p55 scaffold protein 3)
- CALY (calcyon neuron specific vesicular protein)
- LRRC15 (leucine rich repeat containing 15)
- CD7 (CD7 molecule)
- LAX1 (lymphocyte transmembrane adaptor 1)
- CAD (carbamoyl-phosphate synthetase 2, aspartate transcarbamylase, and dihydroorotase)
- STAT5B (signal transducer and activator of transcription 5B)
- TAX1BP1 (Tax1 binding protein 1)
- TP53BP1 (tumor protein p53 binding protein 1)
- RBM6 (RNA binding motif protein 6)
- CAPNS1 (calpain small subunit 1)
- APRT (adenine phosphoribosyltransferase)
- NPEPL1 (aminopeptidase like 1)
- BAD (BCL2 associated agonist of cell death)
- PKLR (pyruvate kinase L/R)
- KDM3A (lysine demethylase 3A)
- BICD2 (BICD cargo adaptor 2)
- SKIC2 (SKI2 subunit of superkiller complex)
- ESRRA (estrogen related receptor alpha)
- DDX3X (DEAD-box helicase 3 X-linked)
- DAXX (death domain associated protein)
- IFNA14 (interferon alpha 14)
- ALPG (alkaline phosphatase, germ cell)
- ZWILCH (zwilch kinetochore protein)
- GSK3A (glycogen synthase kinase 3 alpha)
- IKBKB (inhibitor of nuclear factor kappa B kinase subunit beta)
